Organism: Homo sapiens
Source: Harmonizome dataset Tahoe Therapeutics Tahoe 100M Perturbation Atlas
Set type: drug perturbation
Association: gene-drug perturbation associations by differential expression of gene following drug perturbation
Measurement: gene expression by RNA-seq

Increased expression (100):
TPM3, TFPI2, KRT18, TPM2, HSP90AB1, POTEF, HDGF, HSP90AA1, YBX1, HNRNPA2B1, ITPR2, SFPQ, MYH9, FTH1, FLNA, PTMS, CSDE1, HNRNPM, SET, HNRNPU, RPS12, RPL11, YWHAB, EBNA1BP2, EIF4G2,
DNAJC5, TPM4, RPS4X, HSPD1, KRT8, PLEC, SFTPA2, RPLP2, APLP2, NOLC1, EIF5AL1, PA2G4, EIF5B, VPS72, HNRNPA3, CALR, CDC37, EEF2, HLA-A, TMSB4X, TEX14, LDHB, HLA-B, ANP32E, ATP5F1E,
IER3, CALD1, RPL3, DNMT1, SPOCK2, NUCKS1, RPS2, PNN, ATP5F1B, RANBP1, PDLIM5, PTMA, HMGN2, MSN, DSTN, RYR3, CCT3, MCL1, C1QBP, HNRNPA1, DDX56, CCND1, PTPN6, PDAP1, XRCC6,
CCL20, FN1, TCOF1, PABPN1, AKAP12, DEK, IER2, SEMA3C, MYBL1, MYL6, TMA7, ANXA1, KLF6, ATP2B1, RPS17, TPM1, CTNNAL1, HTATSF1, GABARAPL1, TAGLN2, TPX2, SSRP1, PDIA6, CAP1, S100A10

Decreased expression (100):
- GAPDH (glyceraldehyde-3-phosphate dehydrogenase)
- HSPA5 (heat shock protein family A (Hsp70) member 5)
- TXNRD1 (thioredoxin reductase 1)
- ZCCHC7 (zinc finger CCHC-type containing 7)
- TRIO (trio Rho guanine nucleotide exchange factor)
- RAD51B (RAD51 paralog B)
- OGA (O-GlcNAcase)
- NF1 (neurofibromin 1)
- ZFAND3 (zinc finger AN1-type containing 3)
- BBX (BBX high mobility group box domain containing)
- KDM3A (lysine demethylase 3A)
- POLR2A (RNA polymerase II subunit A)
- FBXO11 (F-box protein 11)
- RICTOR (RPTOR independent companion of MTOR complex 2)
- PHIP (PHIP subunit of CUL4-Ring ligase complex)
- SMCHD1 (structural maintenance of chromosomes flexible hinge domain containing 1)
- WSB1 (WD repeat and SOCS box containing 1)
- RSF1 (remodeling and spacing factor 1)
- PPP6R3 (protein phosphatase 6 regulatory subunit 3)
- TAS2R14 (taste 2 receptor member 14)
- NIPBL (NIPBL cohesin loading factor)
- KDM2A (lysine demethylase 2A)
- HSP90B1 (heat shock protein 90 beta family member 1)
- CAPZA1 (capping actin protein of muscle Z-line subunit alpha 1)
- ASH1L (ASH1 like histone lysine methyltransferase)
- STAT1 (signal transducer and activator of transcription 1)
- MKLN1 (muskelin 1)
- GRAMD1B (GRAM domain containing 1B)
- XPO1 (exportin 1)
- UBE2H (ubiquitin conjugating enzyme E2 H)
- PPP2R5E (protein phosphatase 2 regulatory subunit B'epsilon)
- ZNF292 (zinc finger protein 292)
- ERO1A (endoplasmic reticulum oxidoreductase 1 alpha)
- BIRC6 (baculoviral IAP repeat containing 6)
- ERC1 (ELKS/RAB6-interacting/CAST family member 1)
- TPI1 (triosephosphate isomerase 1)
- NFAT5 (nuclear factor of activated T cells 5)
- PDE4D (phosphodiesterase 4D)
- CAMKMT (calmodulin-lysine N-methyltransferase)
- USP34 (ubiquitin specific peptidase 34)
- CAMTA1 (calmodulin binding transcription activator 1)
- CSNK1A1 (casein kinase 1 alpha 1)
- MORF4L2 (mortality factor 4 like 2)
- NUFIP2 (nuclear FMR1 interacting protein 2)
- ZBTB20 (zinc finger and BTB domain containing 20)
- PTK2 (protein tyrosine kinase 2)
- AP3B1 (adaptor related protein complex 3 subunit beta 1)
- H1-0 (H1.0 linker histone)
- SLC2A3 (solute carrier family 2 member 3)
- ANKRD12 (ankyrin repeat domain 12)
- PPFIA1 (PPFI scaffold protein A1)
- ARID4B (AT-rich interaction domain 4B)
- NFE2L2 (NFE2 like bZIP transcription factor 2)
- RB1CC1 (RB1 inducible coiled-coil 1)
- KMT2A (lysine methyltransferase 2A)
- RBM39 (RNA binding motif protein 39)
- JMJD1C (jumonji domain containing 1C)
- KMT2C (lysine methyltransferase 2C)
- EML4 (EMAP like 4)
- EXOC4 (exocyst complex component 4)
- GOLGA4 (golgin A4)
- PGK1 (phosphoglycerate kinase 1)
- RAB1A (RAB1A, member RAS oncogene family)
- PCNX1 (pecanex 1)
- IMMP2L (inner mitochondrial membrane peptidase subunit 2)
- COPA (coat protein complex I subunit alpha)
- MYL12B (myosin light chain 12B)
- MARCHF6 (membrane associated ring-CH-type finger 6)
- ERRFI1 (ERBB receptor feedback inhibitor 1)
- FUT8 (fucosyltransferase 8)
- ARFGEF2 (ARF guanine nucleotide exchange factor 2)
- PAN3 (poly(A) specific ribonuclease subunit PAN3)
- PUM2 (pumilio RNA binding family member 2)
- ZFR (zinc finger RNA binding protein)
- MON2 (MON2 regulator of endosome-to-Golgi trafficking)
- TM4SF1 (transmembrane 4 L six family member 1)
- VIM (vimentin)
- ARID2 (AT-rich interaction domain 2)
- ZMYM2 (zinc finger MYM-type containing 2)
- GPHN (gephyrin)
- GATAD2B (GATA zinc finger domain containing 2B)
- ATXN2 (ataxin 2)
- KMT2E (lysine methyltransferase 2E (inactive))
- MARCHF4 (membrane associated ring-CH-type finger 4)
- SYNE2 (spectrin repeat containing nuclear envelope protein 2)
- GFPT1 (glutamine--fructose-6-phosphate transaminase 1)
- AGAP1 (ArfGAP with GTPase domain, ankyrin repeat and PH domain 1)
- MNAT1 (MNAT1 component of CDK activating kinase)
- PRRC2C (proline rich coiled-coil 2C)
- SCAF11 (SR-related CTD associated factor 11)
- BRWD1 (bromodomain and WD repeat domain containing 1)
- SETD5 (SET domain containing 5)
- PHF20 (PHD finger protein 20)
- WDPCP (WD repeat containing planar cell polarity effector)
- BCAS3 (BCAS3 microtubule associated cell migration factor)
- TRPC4AP (transient receptor potential cation channel subfamily C member 4 associated protein)
- WNK1 (WNK lysine deficient protein kinase 1)
- TMEM165 (transmembrane protein 165)
- TBC1D5 (TBC1 domain family member 5)
- SRGAP1 (SLIT-ROBO Rho GTPase activating protein 1)

Set: Dinaciclib_NCI-H23
Dinaciclib perturbation in NCI-H23 cell line (Tahoe Therapeutics)
